Organism: Homo sapiens
Source: Harmonizome dataset Tahoe Therapeutics Tahoe 100M Perturbation Atlas
Set type: drug perturbation
Association: gene-drug perturbation associations by differential expression of gene following drug perturbation
Measurement: gene expression by RNA-seq

Increased expression (100):
- PTMA (prothymosin alpha)
- NPM1 (nucleophosmin 1)
- SUPT5H (SPT5 homolog, DSIF elongation factor subunit)
- HSP90AB1 (heat shock protein 90 alpha family class B member 1)
- RPLP2 (ribosomal protein lateral stalk subunit P2)
- EIF3A (eukaryotic translation initiation factor 3 subunit A)
- MKI67 (marker of proliferation Ki-67)
- HSP90B1 (heat shock protein 90 beta family member 1)
- CALR (calreticulin)
- RPS27A (ribosomal protein S27a)
- CALM2 (calmodulin 2)
- CAVIN1 (caveolae associated protein 1)
- AKAP12 (A-kinase anchoring protein 12)
- DNAJC5 (DnaJ heat shock protein family (Hsp40) member C5)
- NAP1L1 (nucleosome assembly protein 1 like 1)
- TPT1 (tumor protein, translationally-controlled 1)
- AHNAK (AHNAK nucleoprotein)
- RPS12 (ribosomal protein S12)
- HNRNPA2B1 (heterogeneous nuclear ribonucleoprotein A2/B1)
- TMSB4X (thymosin beta 4 X-linked)
- GOLGA4 (golgin A4)
- KPNB1 (karyopherin subunit beta 1)
- DRAP1 (DR1 associated protein 1)
- RPL37A (ribosomal protein L37a)
- EIF5B (eukaryotic translation initiation factor 5B)
- RPL26 (ribosomal protein L26)
- RPS3 (ribosomal protein S3)
- RSL1D1 (ribosomal L1 domain containing 1)
- AHNAK2 (AHNAK nucleoprotein 2)
- PAF1 (PAF1 component of Paf1/RNA polymerase II complex)
- SF3B2 (splicing factor 3b subunit 2)
- RPL38 (ribosomal protein L38)
- UPF3B (UPF3B regulator of nonsense mediated mRNA decay)
- PDCD5 (programmed cell death 5)
- HNRNPU (heterogeneous nuclear ribonucleoprotein U)
- SET (SET nuclear proto-oncogene)
- ARL6IP1 (ARL6 interacting reticulophagy regulator 1)
- HSP90AA1 (heat shock protein 90 alpha family class A member 1)
- RPL12 (ribosomal protein L12)
- CANX (calnexin)
- RBBP6 (RB binding protein 6, ubiquitin ligase)
- RPL4 (ribosomal protein L4)
- EIF3J (eukaryotic translation initiation factor 3 subunit J)
- ZNF146 (zinc finger protein 146)
- RPS6 (ribosomal protein S6)
- NFE2L1 (NFE2 like bZIP transcription factor 1)
- NOL7 (nucleolar protein 7)
- KDM3A (lysine demethylase 3A)
- RPL5 (ribosomal protein L5)
- RPL21 (ribosomal protein L21)
- SSB (small RNA binding exonuclease protection factor La)
- CENPE (centromere protein E)
- RPS15A (ribosomal protein S15a)
- DDX46 (DEAD-box helicase 46)
- RPL36A (ribosomal protein L36a)
- RPS8 (ribosomal protein S8)
- MYL12A (myosin light chain 12A)
- HSPA5 (heat shock protein family A (Hsp70) member 5)
- KIF5B (kinesin family member 5B)
- ZC3H13 (zinc finger CCCH-type containing 13)
- SPTBN1 (spectrin beta, non-erythrocytic 1)
- RPL13A (ribosomal protein L13a)
- LUC7L3 (LUC7 like 3 pre-mRNA splicing factor)
- UBC (ubiquitin C)
- SSU72 (SSU72 homolog, RNA polymerase II CTD phosphatase)
- LMNA (lamin A/C)
- CKAP2 (cytoskeleton associated protein 2)
- ANP32B (acidic nuclear phosphoprotein 32 family member B)
- GPBP1L1 (GC-rich promoter binding protein 1 like 1)
- YWHAE (tyrosine 3-monooxygenase/tryptophan 5-monooxygenase activation protein epsilon)
- BCCIP (BRCA2 and CDKN1A interacting protein)
- STIP1 (stress induced phosphoprotein 1)
- PSMA4 (proteasome 20S subunit alpha 4)
- PRRC2C (proline rich coiled-coil 2C)
- BZW1 (basic leucine zipper and W2 domains 1)
- FLNA (filamin A)
- RBM25 (RNA binding motif protein 25)
- DNAJA1 (DnaJ heat shock protein family (Hsp40) member A1)
- GNL3 (G protein nucleolar 3)
- GIGYF2 (GRB10 interacting GYF protein 2)
- ILF3 (interleukin enhancer binding factor 3)
- RPL17-C18orf32 (RPL17-C18orf32 readthrough)
- RPL19 (ribosomal protein L19)
- HADHA (hydroxyacyl-CoA dehydrogenase trifunctional multienzyme complex subunit alpha)
- CBX3 (chromobox 3)
- SAFB (scaffold attachment factor B)
- RPS17 (ribosomal protein S17)
- SYNCRIP (synaptotagmin binding cytoplasmic RNA interacting protein)
- EIF1 (eukaryotic translation initiation factor 1)
- TAF1D (TATA-box binding protein associated factor, RNA polymerase I subunit D)
- HMGB2 (high mobility group box 2)
- FUS (FUS DNA/RNA binding protein)
- SENP5 (SUMO specific peptidase 5)
- RAB13 (RAB13, member RAS oncogene family)
- AKAP9 (A-kinase anchoring protein 9)
- CCAR1 (cell division cycle and apoptosis regulator 1)
- HNRNPAB (heterogeneous nuclear ribonucleoprotein A/B)
- SMC1A (structural maintenance of chromosomes 1A)
- SERINC1 (serine incorporator 1)
- SAFB2 (scaffold attachment factor B2)

Decreased expression (100):
GAPDH SERPINE1 VCL KCNMA1 FNDC3B TRIO VIM ERRFI1 ACTN4 RPS16 JMJD1C ZFP36 PABPC1 SDK1 AKT2 PHLDA1 EGR1 ERO1A EEPD1 RTN4 LDHA PLEKHG2 SEPTIN9 RERE UACA
TBC1D8 VMP1 FOSL1 MT2A PTK2 RAP1B GCNT2 MCTP1 HMGA1 MACF1 SCD WWTR1 EGFR SBF2 IMMP2L PTPN14 PITPNC1 SAMD4B IGF2BP2 MCL1 PDE10A FTL POTEF SLC35F3 TMSB10
RPL35A ATXN1 CD44 MYOF AKAP13 SPRED2 DST SMAD3 KCNQ5 SLC4A7 CRIM1 THSD4 GARS1 ITPR2 TPM1 ITGB1 PKM EXT1 FBL ITGAV LRRFIP1 ATP13A3 ADGRG6 MAP1B LPP
FMNL2 ZFAND3 RAB7A AGAP1 APLP2 HSPG2 NAV2 CTSD MYO10 NPAS2 DDAH1 RNF220 MTHFD1L IPO7 PFN1 MEF2A SEMA4B NHSL1 HIVEP3 ATP5F1B P4HB HSPD1 CDK19 TANC2 ITGA2

Gene list: Docetaxel (Trihydrate)_PANC-1
Docetaxel (Trihydrate) perturbation in PANC-1 cell line (Tahoe Therapeutics)
